Organism: Homo sapiens
Source: BioGRID ORCS
Library: Toronto Knockout version 3 (TKOv3) (CRISPRn, knockout, Cas9)
Format: Pool, negative selection
Genes scored: 18053
Analysis: BAGEL
Study: Feng X (2022), PMID 35559673

Hits (1944):
BUB3, HNRNPK, POLR2L, TUBB, ISG20L2, HSPA9, WDR1, NUDT21, ALDOA, DOLK, GEMIN7, TEFM, RPS11, UTP4, POLR3H, CCT3, RPL14, VARS2, MARS2, INTS11, GPN3, PSMB4, SS18L2, EIF3F, CDK1,
RANGAP1, PCBP1, NUDC, MRPL57, CDCA8, SRP19, RPS5, PRPF38B, CCT6A, QRSL1, TRIM37, NAA25, PES1, RPL27A, SBDS, MRPS14, PRPF38A, CPSF1, SF3B3, EXOSC2, DHX9, PCNA, DBR1, DDX55, CCT2,
DUT, LONP1, NOP58, EXOSC7, SF3B1, GTF2A2, RPP21, NOB1, RPLP0, IBA57, RRM1, SAE1, SMC4, CPSF4, TWNK, ATP2A2, SYS1, CDIPT, VARS1, STRAP, POP5, RBM17, PSMB2, TRAIP, RTEL1,
DDX46, SF3A3, TXNL4A, RCL1, PSMC6, HSPA5, NUP50, COPS6, SSU72, POLRMT, PPP1R8, YARS1, RPA1, POLR1B, RPL28, THOC3, RPSA, TLK2, POP7, RPS2, EIF3D, DDX51, WDR33, NLE1, MRPL53,
RPL8, PSMB7, ALG2, DRD5, ELL, MRPL41, DDX11, PLK1, MTG2, NOP16, TOMM22, ELOB, ATP5PO, EEF1G, RNGTT, SDE2, PRMT1, EIF3B, DHX15, SART3, NUP98, MRPS11, NOL6, HAUS3, NHP2,
MRPL28, RPLP2, GPN1, NUP93, DSCC1, TFAM, SNRPD1, IMP3, ATP6V0C, PRMT5, ATP5F1A, DDX10, MRPL44, DHPS, RABGGTB, SMU1, SNRPA1, MRPL33, ATP5F1D, RPS3, RPL12, PSMA4, EIF3A, PUF60, TBCA,
IPO13, NDUFA13, DKC1, XRN1, CHORDC1, NAA50, MAD2L2, ELP5, PTPN23, CDC27, TCP1, RACK1, WDR74, XPO1, KPNB1, MRPL15, EIF2B5, YTHDC1, ILF2, ETF1, GEMIN8, FTSJ3, MTFMT, WDR77, RPL11,
COX5A, ATP5F1B, EXOSC4, TIMM44, PARS2, URB1, CDC123, SRSF3, HEATR1, NUP62, PMPCA, LCN8, ATP6V1A, CENATAC, DAD1, SUPV3L1, MCM2, SKA3, MRPL34, RARS2, MCM5, EIF3G, TIMELESS, MRPL13, TSR1,
RPL18, POLG2, KIF23, PSMA6, PSMD14, AARS1, COPS5, MRPL45, RPL36, CDCA5, UTP23, PSMB5, LRPPRC, MCM3AP, UTP20, SRSF1, GUK1, TACC3, SPOUT1, FANCF, PPIL4, WDR82, FAAP100, MRPS24, NOC4L,
DAP3, EIF4A3, MRPS16, RNMT, RPL10A, RRN3, AFG2B, USP39, KIF2A, LSM2, RMP24, SRP9, ABCE1, MRPS10, CARD9, CIAO3, PPP1CB, MST1, SAP18, RPL7, ACTR1A, SLC35B1, WAPL, THOC7, DTL,
TINF2, SETD1A, SUGT1, POLE2, MOCS3, NUP85, LRR1, FBL, CIAO2B, RFC3, DHX37, MRPL38, NARS1, POLR2H, SMG7, SNRNP200, ANAPC2, CCT4, NAA38, PSMB1, MYC, DDX21, NDUFB7, RPS23, EIF2B1,
ACTR10, PTPMT1, MRPS34, RPL3, NAA10, POLR2F, WDR5, TFB2M, RAN, VMP1, ATP6V1B2, RAD21, CFL1, BYSL, DNM1L, FARS2, RBM25, WEE1, NCAPD2, TBP, EIF5B, TARDBP, GPS1, RPS19BP1, RPA3,
FAU, NEDD1, SF1, VPS28, RAD17, NUP133, IARS1, RPL38, CDC73, RAE1, EXOSC8, POLR2C, BAK1, GTF3C3, RPL18A, OIP5, TPI1, CHERP, ERCC2, DYNC1I2, GLRX5, RAD1, CSTF1, MRPL12, NAE1,
LCN1, LSM3, EIF3E, NDC80, RRS1, CLNS1A, CACTIN, ALG1, VCP, DEXI, AURKAIP1, CCT5, MTPAP, HINFP, PGD, WDR18, SEC61A1, MRPS18C, SRSF11, UAP1L1, PNPT1, LMNB1, ENO1, HNRNPL, SRP14,
LYRM4, RRP9, BRCA2, TRMT5, EFL1, PRPF8, CFAP298, LAGE3, INTS9, SAMM50, CTCF, TONSL, SNW1, CDK7, HUS1, DHX33, RUVBL1, FARSA, AFG3L2, FXN, GRPEL1, DDOST, PSMG3, TAF12, HAUS4,
DCTN5, CFAP410, CDK9, RACGAP1, MAP3K7, C1QBP, EXOSC5, STAG2, TUBGCP4, MRPL3, ZNHIT2, KRR1, WBP11, CUL1, CENPC, TRAPPC1, PSMA7, TIMM10, ZNF207, CDT1, TRMT112, GTPBP8, MEPCE, PSMC5, SF3A2,
RPL30, SARS1, MPHOSPH10, EIF4A1, EIF2S1, SMC3, POLR2D, CSNK2B, HYOU1, DDX39B, POLR1C, RAD51D, CEBPZ, MED30, ALG13, PSMA5, AAMP, IPO7, ZNF407, COPS8, BANP, IMP4, BUD31, PSMD2, UROD,
RPL23, RPL31, RNF8, RTCB, DHDDS, NUP88, TTI2, ERH, FARSB, DCTN2, EEF1A1, PSMD8, RFC4, HNRNPH1, NUP155, NDUFB9, LTO1, SNAPC4, PYM1, PSTK, GPN2, SRBD1, TUT1, MAK16, CTDNEP1,
TSFM, DDX23, RAD51, CTPS1, CDK11A, SNRPB, TOP3A, WDR24, PDAP1, PDCD11, MRPS23, RHOT2, SKA1, RPF1, RAD9A, GINS2, PRPF3, MRM2, SNRNP27, NUP205, CENPW, KTI12, AASDHPPT, CCT7, DDX54,
CHCHD1, SNUPN, DIS3, PPP1R12A, NDUFS2, DDX59, MAT2A, RPN1, RPF2, NXF1, POLR1A, DONSON, WDR43, NDUFB10, MRPS12, HEMK2, XRN2, POLR3K, SSRP1, CCT8, PNN, DDX3X, SACM1L, TOP2A, RPL10,
CMPK1, MRPS31, NAA20, HNRNPU, WDR70, ESPL1, SLC25A33, SNRPD2, ELP3, NOC3L, CCDC86, MRPL50, RPLP1, MRPL21, RCC1L, GTF2E2, SEC16A, DPAGT1, NRF1, RAD51B, GMPPB, VIRMA, CUL3, INCENP, DNLZ,
POLR1G, EIF2S3, POLD3, RPP40, OGT, COX5B, GTPBP2, TPX2, PHB2, MED14, TBCB, TPT1, RPE, CKAP5, COA6, NVL, FANCC, MRPS30, UBE2S, CPSF2, MASTL, DDB1, PELP1, GPI, POLA2,
EFTUD2, NUTF2, POLR3C, TEX10, TICRR, MRPS35, ROMO1, NUP214, CDC40, TRIT1, PRELID3B, HSPA14, TAF13, SMG5, CLIC3, SRSF7, ACTR2, MCM6, NAA35, FCGR1A, RNF168, DGCR8, CDC5L, LSG1, NME6,
CWC22, RBM39, GLTP, DYNLRB1, ATP5F1C, THAP1, BLM, HSP90AB1, FANCA, PDE12, RRP1, PSMA1, DDX27, RPS15A, RPL4, SF3B4, NCAPG2, KATNB1, RFC2, XPO5, ANAPC4, UBE2M, UBE2T, CFDP1, PSMD4,
PREB, NSF, GINS3, EXOSC6, TSEN2, TEN1, THOC2, ORC1, PSMD7, PPP4C, SYMPK, SEC63, PSMD11, MPV17, PDRG1, WARS2, HARS2, CHEK1, NOP2, SF3B5, RPS14, BRD9, PPP1R11, COPB2, SPCS2,
POLR3A, ABT1, ATL2, POLR2G, LCN10, NOC2L, CDC37, EIF6, EEFSEC, RPP25L, TAF5, MRPL4, NCAPH, CHAF1B, PSMC1, PTPA, BANF1, NSUN4, COX7C, CYC1, CENPM, SUPT16H, RPL35A, MBTD1, METTL3,
VPS25, MZT1, DDX49, SPC25, HOXC9, GTPBP10, PABPN1, HGS, CENPN, LCN15, GTF3C5, MCRS1, REV3L, EIF1AX, DARS1, LCN6, MRPL22, DDX6, DARS2, CHMP5, NGDN, ANKRD49, UTP11, CIAO1, MRPL2,
KIN, LUC7L3, RNPC3, MIPEP, BOP1, TUBE1, ZZZ3, PTBP1, PNPLA7, C9orf78, GFER, PKMYT1, TRAF7, ELP4, CAMSAP1, SDAD1, CHMP4B, WNT5B, NDOR1, UTP15, UBA2, MRPS18A, MRPS21, PPP1R2, INTS8,
RPL35, XRCC2, CASC3, UBE2I, ERCC6L, ARL2, BRIP1, GTF2H1, PCF11, RPS9, TBCE, MRPS6, TUBGCP3, SMC1A, CHCHD4, CDC16, UPF2, ZPR1, ISCA2, ARX, ACTL6A, CNOT3, SMNDC1, POLD2, PRKRA,
CENPT, DNAJA4, ISCU, NPLOC4, CHAF1A, WDR46, YARS2, TEKT4, YPEL5, CENPI, SNRNP40, AHCY, LARS1, CCNK, MTIF2, TROAP, UQCRC2, SLC7A6OS, NUP58, ATP6V1F, COX20, KIF22, MARS1, RPRD1B, CDC6,
COPA, ATP5PB, YTHDF2, CDC7, RPP38, MCMBP, LARS2, RBX1, PRIM1, CLASRP, SNRPD3, RRM2, RRP12, SNU13, UQCRH, MRPS26, DBF4, EEF2, NXPH4, HJURP, SHLD2, MTREX, TELO2, INHBE, GNL3,
SEM1, ECD, MRPL54, TSEN54, INTS1, ANAPC11, HYPK, BRF2, COA7, MRPS2, FBXW11, MRPL10, RMI1, PSMC3, NUS1, BAG6, DHX35, NSMCE3, PLRG1, NOP56, RMP64, WDR25, ORC6, NOL11, BRF1,
KANSL3, KAT8, KIF18A, SLC25A3, ELP6, FBXO42, NUF2, PSMD6, ALYREF, USP5, NDUFB8, PAXBP1, ERCC1, GTF2A1, SPDL1, ESPN, WDR12, MRPL51, DTYMK, NFS1, DDX41, PMPCB, SEC13, GLE1, NCF1,
TMEM258, UNC45A, CHTF8, EIF3I, C8orf76, DHX8, HUWE1, VENTX, COPS2, EIF5, OTUD4, FANCM, MSTO1, PAFAH1B1, NAB2, EIF4E, RFC5, COPS3, PSMD13, TYMS, BCS1L, TIMM23, CDC20, TAF7, SMG6,
KNTC1, YRDC, UPK3BL1, TSC2, TOR1A, TAF1C, RPS25, UTP3, QARS1, NDUFA11, DIDO1, RFWD3, RABGGTA, PZP, HAUS6, THOC6, MRPS18B, MRPL11, TBCC, MRPL18, EIF5AL1, NEDD8, SMG1, SP1, UQCRFS1,
SFR1, KARS1, ARMC7, POFUT4, ILF3, FBXO41, AQR, TBL3, CRNKL1, AURKB, CTU2, APOLD1, YEATS4, RPP30, PRLH, UTP6, POLE, RPL32, SEPSECS, SMARCD1, RBBP5, PALB2, SOD2, NPL, PSMB3,
INTS2, GATB, ANAPC5, RPL27, TRAPPC11, THG1L, JTB, CRCP, RBM14, INTS5, RPL37A, CARS2, CNOT2, TIMM13, DNAJC17, ARF4, ARCN1, NDUFA6, EIF3M, SUPT4H1, SINHCAF, TRAPPC8, MRPS22, PCID2, SUPT6H,
KCNA6, ZFC3H1, CDC45, XRCC6, MAP3K11, RPN2, TUBG1, MRPL14, TDG, PHAX, TTI1, THOC1, LSM6, NACC2, ANAPC1, POLR3B, ZBTB11, KPNA4, RPL34, PTCD3, PRPF31, SKA2, MCM4, INO80B, PRPF40A,
BCCIP, UQCRC1, PSMA3, RPA2, BIRC6, LEMD2, MIS18BP1, CSTF3, TIMM22, GTPBP4, GADD45GIP1, PDSS1, RBBP6, MALSU1, SEC61B, TOMM20, HIGD2A, GAPDH, CPSF3, XRCC5, PSMD12, PAK1IP1, NUP153, GPKOW, NUDT4,
HDAC8, A2M, COXFA4L2, TPR, NAA30, RBMS2, NDUFB4, CCNH, DMAP1, RPIA, NDUFAF3, TBCD, TTC27, DPH5, SRSF2, GBF1, TUFM, COX10, CSE1L, BHLHA15, YY1, PRPF19, MRPL42, CWC25, RXFP4,
PKM, NIP7, MTRFR, AURKA, NEK1, KIF11, RPP14, NPAT, TRAPPC3, ZNHIT3, OTP, EXOSC3, LZTS1, CAND1, CENPX, MRPL47, SOD1, XRCC3, ATP6V1D, EIF1AD, MAD2L1, OTUD5, CTC1, SDHA, ANKLE2,
STAT5A, OPA1, AIRIM, EME2, UBTF, RIF1, CNOT1, METRN, SLC6A12, DDX1, DOHH, ZNF574, FAIM2, HIRA, LETM1, RC3H1, SLC34A3, LARP1, AQP2, ELP1, RPAP2, MNAT1, RPS19, TRUB2, VPS29,
ECHS1, MRPS7, DDX24, LSM10, TMEM242, SNRPF, TKT, MAD2L1BP, SHQ1, NELFB, DDX53, PWP2, PSMG4, RPUSD3, COPB1, ABCC6, RFT1, ADO, UBR5, LSM7, SDHB, TRNT1, TOMM40, GEMIN5, CTNNBL1,
OXCT2, RXRA, PHC1, BRCC3, BUB1, DDN, ACKR5, SMS, CUL2, FEN1, MTG1, TRRAP, CLTC, REXO2, INTS6, LYPLA2, TXN2, URB2, RBM15, DNTTIP1, STARD7, TRNAU1AP, NACA, ANKRD52, NUFIP1,
DNAJA3, UBL5, SPC24, IKBKG, MRPL17, INTS4, GALNT6, SLC35A1, FFAR1, NOL10, AP2S1, RAB11FIP3, C19orf25, MRPL37, SMC2, SRF, ARID2, RANBP1, PNKP, SPSB3, PLK4, ENTPD2, AFG2A, FBRS, FAM106A,
SERBP1, SNAPC2, SPATA31J1, DIPK1B, COPE, DHFR, CTR9, TRAF2, MRPL39, PSMC2, COX14, SOX18, LARP4, OSBP, CENPO, ATR, BRMS1, DYNC1H1, PRELID1, HS6ST1, RTF1, CEP57, ADSL, NXT1, RNF31,
NECTIN4, RTN4IP1, NDUFB11, PSMF1, OXA1L, LRRN4CL, MECR, MTIF3, WDHD1, NIPBL, C19orf53, LRRC73, MZT2B, PLEKHG6, MSRB1, DNAJC22, PAQR4, LCNL1, RARS1, BCLAF1, RPUSD4, NSMCE2, DDX56, UBA3, BUB1B,
ATG9A, GARS1, ENTR1, PPA1, GID8, MFAP1, CINP, NCBP1, FOXM1, NFATC2IP, CDK2AP2, PRUNE1, FBXW5, TSLIG1, MORN3, MRPS28, DPF2, NAPA, DNASE1, RIOK2, PRKAG1, NUDT17, YJU2, RAD51C, EIF2S2,
ACVRL1, ISCA1, DNAJC9, DHX38, TEDC1, EWSR1, ARFRP1, DAXX, ELP2, COL5A1, KANSL2, FOXH1, COX15, MRPL24, UTP25, NSMCE1, ZNF622, COX11, GTPBP1, DCAF13, IMMT, XPOT, BARD1, MFN2, HSD17B10,
ITGB1, CDC23, NAA15, LIN52, C12orf56, UBA52, ZBTB17, LAS1L, RIOK1, NAA40, PFDN6, NUCLEOLIN, MRPL48, SARS2, CXXC1, TIMM29, PTGDR, DEPDC1, BTK, SAP30BP, NSMF, CIMIP2A, MRPL43, CCDC17, MDN1,
POLR1H, RPL15, RBM22, RNF208, BRI3, USPL1, TARS2, RAD54L, ATXN7L3, RPS16, PLEKHD1, FDX2, ERAL1, RAC1, WNT1, EIF2B3, PCM1, GTF2H3, RTF2, FANCL, GCSH, METTL17, TPSG1, RPS18, NELFCD,
MLF2, U2AF2, FAM89B, TMEM204, PRPF4, DCTN6, FAM3C, MTOR, BUD23, TANGO6, CBLL2, CLCC1, TUBGCP2, RPS8, RAB1B, HAUS1, HSCB, NARS2, RBBP4, NAT10, APOC1, CDK12, WBP1, ATG101, MOB4,
E4F1, C8G, NFYC, MTRF1L, RBFA, SLC39A5, MCM3, CSNK1A1, ERCC3, ATP6V0B, HTATSF1, SRRM1, TRMT61A, COASY, ITGB7, COPS4, C10orf53, XTBD1, DHX16, CCNA2, RPS13, MED21, HBZ, PDPK1, FNTB,
UNCX, NDUFAB1, MRPL27, FANCD2, NCAPG, SRPRA, TIMM50, NUMA1, TAMALIN, RNASEK, PDS5A, MEMO1, RNF40, VDAC2, NOPCHAP1, ALG14, IFT140, TNPO1, TFB1M, HIGD1B, TAF2, CACNB3, ATP6V1G1, GTF3C4, H2AZ1,
BRD4, UMPS, NRDE2, NUP43, GPR137C, SIPA1, SLU7, NDUFAF1, KCNK16, TRAPPC4, KIF5A, SLBP, TAF9B, U2SURP, SYVN1, MED10, SPINDOC, MED11, GTF2B, TOR3A, FDXR, ZNF595, U2AF1, GZMM, SON,
PIP4K2C, YBEY, GMPS, NRARP, NDUFS1, STAC3, RBM48, MIS18A, KANSL1, ANTXRL, RPL13, EXOSC9, MCM9, PDSS2, CPSF6, COQ4, MRPL19, METTL16, ZNF777, TSEN15, SPCS3, FCF1, DPP7, TDP2, ATN1,
RRP7A, HECTD1, AHSA2P, ANAPC13, TRIM43, HSF1, ASB6, RHBDF1, HADHB, C10orf105, MON1A, RNF4, DRG1, ZWINT, STUB1, ARRDC1, DND1, RAMAC, CNOT11, FLYWCH1, MGRN1, PABPC4, VPS52, TNS2, POMT1,
PSMA2, FANCI, PPP2R3C, CNKSR2, GABPA, CIT, TOP1, COA3, ZC3HC1, LSM11, CARM1, SUPT20H, TAF10, RHNO1, UBA1, RPS3A, ARHGAP42, METTL1, CALML6, PFDN2, KRT82, DNAJC14, NMD3, NOM1, CS,
PFDN5, DPY30, HADHA, SCNM1, PCBP2, TUBD1, PTTG1, NRL, FBP1, ARF3, BRD8, DCTN1, RWDD4, ACAD9, PELO, RASL10A, USP10, RPL7A, EFNA3, CD8B, CD69, PISD, UBE2C, PSMD1, INTS13,
ZBTB35, LIN28B, ZWILCH, CENPP, TOMM70, AXIN1, ROM1, NOL9, COX17, P2RX1, ATP5ME, GPR162, SEH1L, PRKRIP1, MED17, OTOP1, ATP6V0D1, ALG8, VPS35, NUP54, ELAC2, SLC22A31, RADX, DPH3, DYNC1LI1,
COX6B1, RANBP9, KIF14, JMJD8, RIN1, CCDC183, USP48, NDUFS5, RUVBL2, HAUS5, BAP1, DNTTIP2, MPP3, ABCB7, POLR1E, ZW10, SEMA3G, OR2C1, TMA16, SKIC8, LRCH2, HDAC3, CIAPIN1, HEBP1, ZNF213,
EXTL1, DPPA3, PPP6C, SLC30A9, CENPH, PHPT1, GFM1, TUSC2, PFN1, GTPBP3, SUGP1, VOPP1, RPAP1, NELFA, ATP5PD, TMED2, DCAF7, MYBBP1A, YAE1, IL3, IGF1R, PPWD1, KIF20A, RPL13A, CTDP1,
C1D, DDX47, WASF2, DECR2, HROB, NOP14, PDCL3, KAT2A, TAF11, DMAC2, GATC, PPAT, PIGH, GTF3C2, NDUFA1, SSNA1, SCFD1, THAP12, KNL1, SNRPE, RHOD, SMARCA5, NCBP2, NFE2, SNX17,
ZC3H8, PLEKHM1, HAGH, DCTN3, DRAP1, HAUS8, NOL7, MRPL35, EIF2B4, CDK2AP1, WTAP, NOCT, APOF, CTDSP2, DLGAP5, SLC25A26, ORC3, RPL41, PGGT1B, TRIAP1, NGRN, TIPIN, NAPG, TCOF1, NDUFB6,
RPAP3, PGK1, NDUFV2, KDM2A, ABHD17A, PARL, PMEL, NOLC1, ORC5, UQCC2, NUP188, KCNH3, ZFX, WDR75, FAM32A, PAIP1, DSN1, AVIL, RAB13, COX19, FAM220A, MXRA8, SUDS3, TAF5L, TLN1,
TAMM41, ZSCAN10, MSMB, TMEM210, POLA1, GALK1, BABAM1, VPS72, KRTCAP2, CFAP97, ZBTB45, AHCTF1, KCNT1, RMI2, HPN, BCL2L12, NT5C1A, NUBP1, ZMYND19, PRORP, BRIX1, AGAP2, RNPS1, CYP27B1, LRRC41,
IL12A, PRR25, NAF1, POLR2I, MAN1B1, CEMP1, RPL5, MMS22L, CBLL1, ORC2, VMA22, WASHC2A, SLC12A7, INTS15, CAP1, SIGLEC6, SCO2, RSPH6A, DVL1, TMEM250, TGOLN2, DDX18, DNAJC19, KMT5B, CHST3,
EIF3J, CCDC12, ZCCHC9, EXOSC10, NPDC1, TMEM151A, DNA2, NSD1, SARDH, TEDC2, NACC1, PCYT1B, NOL12, PDCD5, SNRNP70, MCM7, DPH7, PFKM, HIP1R, TAF6L, HEXIM1, PMF1, OXLD1, SDHC, PITRM1,
SFPQ, ZNF830, NDUFC1, IQGAP3, TMX2, NDUFB2, PDZK1, RBM42, EIF3H, PPIE, NOL8, HAPLN2, ATRIP, POLR2B, G6PD, SF3A1, PFDN1, GRWD1, TAF3, SRP68, DCAF15, MCTP1, GNB1L, TAF1A, SART1,
VPS13D, PLPPR3, SURF2, CCDC88B, ABCA2, NDUFA2, COA5, MED18, GNL3L, RBMX, RNASEH1, LIAS, XAB2, COG8, NOP9, RNF113A, ZNF367, PIAS4, NSL1, KAT5, HACE1, SF3B2, SCYL1, NCSTN, SURF6,
ATP5MK, TERF2, RABL6, VASN, IGFALS, TAF1B, A1CF, DDX52, OPRD1, GGPS1, CAPN1, EDC3, SLFNL1, CAPZB, TFAP4, LTV1, MAPT, MYG1, UBE2L3, ZNHIT6, TOR1AIP1, PRSS27, ITGA5, C12orf57, SYT11,
ADAT2, LSM5, WHAMM, ZNF205, GAR1, SRPRB, PPIH, DNAJB6, UBR4, PTCH1, SHE, PRP4K, MTHFD1, TAF8, ESCO2, PI4KA, MRPL49, CREBBP, YKT6, PDCL, VPS37A, GEMIN4, TRMT10C, STX18, SEMA6B,
DROSHA, GPRC5A, HOXC11, CMTR1, P2RX2, CHD1, NUBPL, CRAMP1, CDC26, ARID3B, ACTR8, DLD, CLDN6, CENPA, REXO1, RPL39, ZNF593, SREK1IP1, STAMBP, SRRT, NKAPD1, MCM10, TEPSIN, ZSWIM8, PSMD3,
GCN1, PHF12, PYROXD1, SEPTIN4, INTS3, GOSR2, KDM8, ARPC4, PRRC2A, DNMT1, MTX1, ANXA7, TIPRL, TMEM167A, TTC1, RBBP8, ENSA, KCNC4, TPSD1, PA2G4, RRP15, BPTF, INAFM1, SBNO1, SAPCD2,
PRR35, GRSF1, PPP1R15B, WDR4, USF2, RPS27, IMPDH2, DDX28, PDK3, CZIB, UBE2H, AP1G2, PCNP, NFU1, MARCHF9, IKZF2, EP400P1, RIMKLB, CTNNBIP1, INHBC, BRCA1, PGS1, TARS1, EXOC4, TRMT6,
GPR61, TRIO, FAM163B, SLC25A48, DNAAF10, GTSE1, CARS1, C10orf71, ENTPD8, LARP6, THOC5, MYMK, ALS2CL, FDPS, INPP5E, CENPK, NOTUM, ZBTB12, RAP1B, DMAC1, PFAS, TJP3, EXOC3, MINDY1, FBXO5,
EIF4B, DPH1, MSX2, AATF, MED24, EGFL7, OVCH1, LIMS1, PARP3, ADM5, PLEKHG4B, PRDX4, FBXL5, MAPK8IP1, INPP5B, RHBDL1, CAMSAP3, GTF2F2, CERS4, ACTR3, AMHR2, MRGBP, MRPL40, NOTCH1, RNF20,
TTF2, TSEN34, NFE2L3, PLA2G12A, TRA2B, RSAD1, AK2, MCAT, TPGS1, NIFK, CDCA3, ELN, HPDL, ZMYND10, UIMC1, RDH5, TMEM115, FANCG, STT3A

Screen: Cell-essential genes in a STK11/LKB1 KO mutant background in HEK293-A, Mutation: STK11/LKB1 (ETG:6794) KO
Authors screened for genes essential in an LKB1 knock-out HEK293A cell line
Cells: HEK293-A (Embryonic Kidney Cell Line)
Setup: Timecourse, 21 Days, Mutation: STK11/LKB1 (ETG:6794) KO
Phenotype: cell proliferation
